Gene list: CA-07-KS70_0.01uM
Species: Homo sapiens
Database: Harmonizome dataset NIBR DRUG-seq U2OS MoA Box Gene Expression Profiles
Description: Dose=0.01uM, 5-(3-Chlorophenyl)-N-(2-(pyridin-2-yl)ethyl)imidazo[2,1-b][1,3,4]thiadiazol-2-amine, Pim-1 Kinase Inhibitors targeting PIM1 (Novartis, 58285725)
Link: https://pubchem.ncbi.nlm.nih.gov/compound/58285725
Set type: drug perturbation
Association: gene-drug perturbation associations by differential expression of gene following drug perturbation
Measurement: gene expression by RNA-seq

Increased expression (3):
- RHOG (ras homolog family member G)
- PKIG (cAMP-dependent protein kinase inhibitor gamma)
- TBX2 (T-box transcription factor 2)

Decreased expression (2):
ERAL1, RPL32
